P16 P21-Dependent Monocytic Myeloid-Derived GSE93359 1
Mus musculus, Enrichr library RNAseq Automatic GEO Signatures Mouse

Study: GSE93359
Set type: genes differentially expressed between conditions of a GEO RNA-seq study

Up-regulated or higher (250):
A530064D06RIK, Abtb1, Abtb2, Actn1, Adam19, Adam8, Adipor1, Adrb2, AI467606, Ankrd33b, Aqp9, Arap3, Por, Arg2, Arhgap25, Arid5a, Arrdc3, Arrdc4, Asprv1, Asxl1, Atg3, Bmpr1a, Bmx, Bnip3, Bst1,
Btg2, C5ar1, C5ar2, Carhsp1, Cass4, Ccdc80, Ccl6, Ccpg1, Ccr1, Cd101, Cd300lb, Cd300ld, Cd300lf, Cd33, Cd44, Cd84, Cebpd, Cfap43, Chd7, Chrm3, Chst11, Chst15, Chsy1, Clec4d, Clec4e,
Col4a2, Cpeb2, Csf1, Csf3r, Csrnp1, Cxcr2, Cxcr4, Dck, Ddx6, Dedd2, Dennd3, Dennd4a, Dhrs7, Dhrs9, Hrh2, Dmxl2, Dusp1, Entpd1, Epha1, Ets2, Ezr, Fabp5, Fam114a1, Fam217b, Fas,
Fbxl5, Fbxo31, Fcgr4, Fgl2, Fosl2, Fpr1, Fxyd5, Gad1-ps, Gadd45a, Gcnt2, Gfod1, Ggt5, Gm10521, Gm11346, GM14548, Gm15280, Gm17455, Gm29216, Gm5150, Gpat3, Gpcpd1, Grina, Gsdme, H1f2, H2-Q10,
H2ac19, H2bc4, Hdac4, Hexim1, Cpd, Hsh2d, Ier5, Ifit3b, Ifitm1, Ift70a2, Igf1r, Il1b, IL1F9, Il1rap, Il1rn, Ip6k1, Iqsec1, Jaml, Junb, Jund, Kdm5b, Kdm6b, Klf2, Klf6, Klhl2,
Klra17, Lbr, Lilra6, Lilrb4b, Lins1, Litaf, Lpcat2, Ltb, Lypd6b, Lyst, Map3k5, Mctp2, Midn, Mmp9, Mov10, Mpzl3, mt-Cytb, Mtrnr2l7, Mxd1, Myadm, Nek6, Nlrp12, Nlrp3, Nudt4, Numb,
Oasl2, Osgin1, P2ry13, P2ry2, Pag1, Pdlim7, Per2, Phf1, Phospho1, Pi16, Picalm, Pilra, Pla2g7, Pnpla2, Ppp1r3b, Ppp1r3d, Prr5l, Prrg2, Ptafr, Pxn, Rab11fip1, Rab11fip4, Raf1, Rassf3, Resf1,
Retnlg, Retreg1, Rgs3, Rin3, Ripor2, Rlf, Rnasel, Rnf11, Rnf144a, Rnf167, RP24-176A1.3, Rufy4, S100a11, Satb1, Sc5d, Scnn1a, Selenon, Sell, Selplg, Sephs2, Sesn2, Sfxn5, Sh2d3c, Siglece, Siglecf,
Sipa1l2, Sirpb1b, Slc16a3, Gda, Slc2a3, Slc2a6, Slc44a1, Slc7a11, Slco4a1, Slfn4, Snap23, Snx18, Socs3, Sorl1, Spata13, Srgn, St3gal6, Steap4, Stk40, Sycp2, Tacstd2, Taldo1, Tbc1d10c, Tbc1d14, Tbc1d15,
Tbx6, Tmc4, Tmem154, Tmem38a, Tnfaip2, Tnfsf14, Tob1, Lcp1, Tprg1l, Trem1, Trim30b, Tuba1a, Txnip, Txnl4b, Usp32, Vnn3, Vsig10l, Xpc, Xpo6, Zbtb39, Zbtb42, Zeb1, Zfand4, Zfp831, Zyx

Down-regulated or lower (250):
Capn2, Lifr, Pld2, Adamts10, Nckipsd, Slc36a1, Hopx, Trex1, Ext1, Ssbp4, Ppp4r1l-ps, Apba1, Ifi211, Met, Galnt9, Padi2, Myo1g, Trem2, Cyp27a1, Nlrp1b, Tmem181a, Cx3cr1, F10, Cyp4f16, Gpr35,
Mx2, Adcy7, Srgap2, Otulinl, Dock1, Abca9, Man2a2, Kifc3, Dhdh, Tnfrsf1b, Slc49a3, Emilin1, Serpinb8, Tmppe, Gpr132, Scpep1, Nectin1, Gstm1, Rnf217, Rasa4, Luc7l3, Ms4a6b, Pacs2, Mob3b, Sting1,
Slc25a22, Lrrk1, Plekho1, Ticam2, Dusp22, Nupr1, Cdc42bpb, Sfxn3, Tmem150b, Pot1b, Fyco1, Cfh, Cyp2ab1, Ern1, Phka2, Cysltr1, Ccr2, Dusp3, Cd300lg, Cd93, Nxpe1-ps, Prkch, Kctd17, Ptprs, Dbi,
Cebpa, Gm42674, Olfm1, Lgals1, P2ry6, Ikbkb, Ccdc102a, Lsr, Clcn7, Sulf2, Nxpe4, Ncor2, Fcgr2b, Dna2, Zbtb34, Niban2, Ndst2, Grk3, Prkab2, Polb, Gvin-ps4, Nlrp1c-ps, A630001G21Rik, Ap1g2, Pros1,
Pdlim1, Parp2, Arl5c, Ikbke, Emc1, Nr4a1, Deptor, Zcchc24, Ms4a4a, Fn1, Shtn1, Ccr5, St6galnac6, Il6st, Rras, Tep1, Alpk1, Prkag2, Trio, Pdxk, Jarid2, Pld4, Ace, Mx1, Appl2,
Rnf213, Ddhd1, Vwa5a, Cbfa2t3, Lrrc45, Ocstamp, Prkx, Mcub, Arhgef10l, Klf4, Itpr1, Gramd4, Npc2, B4galt5, Ccl9, Plxnd1, Itgb7, Camkk2, Mthfr, Sestd1, Ddhd2, Dpep2, Elk3, Plod3, Clec4a1,
Ppfia4, S1pr5, Il10ra, Stx16, Hsd3b7, Napsa, Pid1, Tifab, Slc36a4, Phf11d, Arhgef37, Raph1, Ddi2, S100a10, Ahr, Bag3, Mboat1, Lpar6, Ndor1, Abcc5, Frmd4a, Zscan26, Wdr13, Tppp3, Sh3tc1,
Msr1, Naip6, S100a4, Stx3, Naip5, Ap4m1, Clec4a3, Mfsd12, Spon1, Ptpro, Piezo1, Stard8, Rassf4, P2rx7, Plac8, Gusb, Pnn, Hpse, Irf5, Ecm1, Ehd4, Naaa, Acp6, Mink1, Glud1,
Scarb1, Lrrc8b, Slc26a6, Clec10a, Cln6, Anxa5, Ms4a6c, Madd, Sdad1, Slc38a9, Amer1, Degs2, Ophn1, Sh3pxd2b, Ms4a6d, Zfyve9, Leng8, Ms4a8a, Naip3, Ahnak, Rab36, Tcirg1, Tmem176a, Klhl17, Dnase1l1,
AC182748.2, Ms4a4c, AI607873, Ldlrad3, B3gnt8, Castor2, Tent4a, Elmo2, Stard9, Abca6, Zfp445, Rnd3, Tmem51, Vps13c, F13a1, Smpdl3b, Vcan, Ehmt2, Bahcc1, Cds1, Tmem176b, Stom, Tyk2, Frrs1, Ptger4
